NANOGP8
Homo sapiens, CM4AI KOLF21J CRISPRi Gene Perturbation Atlas, Harmonizome

Up-regulated genes (362):
ABCA4, ABCC12, ACOT13, ACOXL, ADCK5, ADCY10, ADGRF3, ADH4, ADNP2, AGBL4, AIFM3, AKR1A1, ALDH8A1, ALX3, AMY2B, AOC2, AP2A2, AP4B1, APBB1IP, ASCL5, ASPSCR1, ASTL, ATP5MC2, AXDND1, AXIN1,
B4GALT1, BCHE, BCL9, BHLHE41, BMP1, BMP6, BRCA2, BRICD5, BTBD18, BTBD6, BTBD9, C1orf87, C1QTNF6, C3orf49, C5orf63, C6orf58, C7orf78, CA3, CACNG5, CADM2, CALB2, CALM2, CAPN11, CAPN3, CARMIL3,
CCDC63, CCDC85A, CCDC87, CCDC92, CD164L2, CD200R1L, CD247, CD58, CD74, CEACAM8, CELA2B, CEP68, CEP95, CERKL, CFAP126, CFAP53, CFAP54, CHKA, CHODL, CIMAP2, CLCN2, CLHC1, CNTNAP3C, CNTNAP4, COL8A2,
COX6A2, CP, CPED1, CPM, CRIP1, CRYBA4, CRYBB1, CRYGS, CSRP1, CSTF3, CTAGE4, CXCL14, CYP26A1, CYP3A4, CYTIP, DENND6B, DESI1, DHCR7, DHX38, DLGAP1, DNAI3, DNAJB1, DPPA3, DRC10, DUOX2,
DYNLT5, DYRK4, E2F5, E2F6, EBF4, ECT2L, EID2, EIF3J, ELAVL1, ELL3, EMC6, EPHA10, EPOP, ERG28, ETV1, F11, FAAP24, FAM184A, FAM194C, FAM20C, FAM217A, FAM222A, FANCD2OS, FANK1, FBXO10,
FBXO6, FGFBP3, FGFR1, FHIP2B, FIGNL1, FLRT3, FOXA2, FSTL3, GAB3, GALNT9, GANC, GARIN1B, GARIN5A, GAS1, GBA2, GBX2, GCLM, GDA, GDF15, GLIPR1L2, GLIS1, GLO1, GLRA3, GMEB1, GOLGA8H,
GP1BA, GPD1, GPR18, GRM6, GRP, GSTT2B, H2BC21, H2BC26, H2BC7, H4C1, HAP1, HAUS8, HELZ2, HLA-A, HSD17B1, HSD17B7, HSD17B8, HSPB2, HTR3C, IL18BP, IL23A, IL40, INHBA, INPP1, INPP4B,
INSL3, IREB2, IRGM, ITGB1BP2, JMJD7, JMY, KCNA1, KCNS1, KLF17, KLK7, KRTCAP2, LAMA4, LAMB3, LCMT2, LENG9, LGR6, LIMCH1, LMNTD1, LOC102723564, LOC124904542, LPP, LRRC27, LRRC38, LRRC39, MACROH2A1,
MAP1LC3C, MB, MCMDC2, MED14, MEIG1, MESP2, METTL8, MFGE8, MFSD6L, MIMS2, MKS1, MLX, MMP19, MPZL3, MRPL27, MTG1, MUC20, MUC22, MYH11, MYL3, MYORG, NAIF1, NBPF1, NDNF, NDUFAF4,
NEFH, NEMP2, NFATC4, NINJ2, NLRP2, NOTCH2NLA, NPIPB15, NPIPB4, NPIPB9, NR6A1, NRXN3, NT5DC1, NTRK1, NUDT2, NXNL1, OR1F1, OR56A1, OSBPL1A, OTOP2, PA2G4, PAK1IP1, PCDH20, PCDHGA12, PDCL, PDE6G,
PDGFRA, PET100, PHLDB2, PIPOX, PITX2, PIWIL4, PKDCC, PKN2, PKNOX2, PKP3, PLK3, PMP22, PNLIPRP3, PPP1R7, PRELP, PRKG2, PSAP, PTN, PTPRJ, PVR, PWP1, PYCR2, RAD1, RAET1G, RAPSN,
RASAL2, RBM41, RBM44, RBM46, RERG, RFX4, RMP64, ROMO1, RP1L1, RRS1, RSPH10B2, S1PR1, SANBR, SEC14L6, SELE, SELENBP1, SERF1A, SERF1B, SERTM1, SFTPD, SGPP1, SH2D7, SHOX, SLC11A1, SLC13A5,
SLC22A3, SLC23A1, SLC25A53, SMARCE1, SMC1B, SMIM47, SMPDL3B, SNAP23, SPAG1, SPAM1, SPAST, SPATS1, SPON2, SPTB, SRGAP3, SSC5D, ST6GALNAC3, STAC3, STAT4, STRADA, STXBP3, SUV39H1, TERB1, TET1, THOC1,
TK1, TLR2, TM4SF18, TMEFF2, TMEM191C, TMEM88, TMSB15C, TMTC2, TNC, TNS2, TRIM72, TRIOBP, TSPAN14, TULP3, UCP3, USP46, VPS52, VWA1, VWA3B, WNK4, WNT4, WWOX, ZAR1L, ZCCHC24, ZDHHC5,
ZEB1, ZFP28, ZNF222, ZNF235, ZNF266, ZNF280C, ZNF35, ZNF419, ZNF624, ZNF627, ZNF783, ZSWIM3
